Genes Up-Regulated In Expression In Quadriceps Muscle Of HSALR 20B Myotonic Dystrophy Mice (MOE430A Array) GSE14691
Homo sapiens, Enrichr library HDSigDB Human 2021

Study: GSE14691
Set type: gene signatures collected for Huntington's disease research
Resource: https://www.hdinhd.org/

Genes (550):
DNAJC18, SGIP1, ATF7IP, ATP9A, MORC4, SYNCRIP, FNTB, TNFRSF19, SPAG7, PPIC, RAB40A, METTL21A, ACTR1B, HAGH, CTNNBL1, AZIN1, HNRNPA1, SLC25A17, POLR3E, AP1S2, ANXA11, TIMM10, DEDD, GABBR1, TRIM35,
H3C14, ABCB4, PAK1, FAABTP, COX19, RHPN2, TMEM38B, ENAH, RASSF3, AMY2B, AMY2A, CRYM, EIF4E3, MEF2C, RPL36A, DYNLL1, CNTNAP2, HSD3B7, PSD3, CEP19, NFE2L1, DNAJC7, H4C11, SLC35D1, S100A4,
SLC35F5, LIMS1, MACF1, TCEAL3, ABCG2, ZBTB7A, GRB14, AQP4, ANAPC1, NUDT16, CKAP4, TIMM17A, SNX6, MPP1, MAP4, TBC1D1, CITED1, TSPAN17, ASB12, TEC, SNAP47, ROM1, WIF1, EOGT, COL14A1,
PDXDC1, FHOD3, CCDC85A, MAPKAPK5, PEG3, HCFC1R1, PACSIN3, PTPRD, CDKAL1, MR1, TIAM2, RNF115, KLF9, TEAD4, CDKL2, KCNC4, NPLOC4, ST3GAL5, ITPR1, ZNF106, STARD10, SLC47A1, CAV3, ALOX5AP, MTX2,
UVRAG, ITGA5, IFT122, TCEAL5, RETREG1, PIGX, EBPL, TPPP3, SH3D19, STAU2, SBK1, SF3B2, MAP1B, ZNF394, RUSC1, SPG11, MANF, ACOT9, SAP30, TMEM50B, TMED10, DTNA, DBNDD2, TNFRSF12A, TZMP1,
NOL3, TMEM250, CALML4, NSMF, PLEKHO1, ZXDC, CCNDBP1, SERPINB6, MRPS34, MRPS35, CCDC136, KIF11, DPH5, NECTIN3, PIBF1, LRRC3B, GPATCH4, IRF5, PHTF2, RAB11FIP5, CALM2, SERPINE1, ZNF436, SPA17, TRIP4,
VPS37C, CAST, PARP3, WWTR1, COL22A1, ATP1B4, HSPB3, TMEM183BP, MAPKAP1, RPL36AL, GPRC5B, EVI2A, OTUB2, PDCD6IP, TRADD, SGCG, USO1, ANGPTL2, POLR1D, TUBB6, PRKG1, MOB1B, SPEG, AMY1B, PHYKPL,
SNHG8, IL18, UBE2J1, DAB2, FLNC, IL6R, TMEM234, TRIM7, TRDN, LMO7, CPNE2, MYBPH, PIGO, WRAP73, RNF123, DICER1, BEX1, WIPI1, NAPB, H4C5, KIAA1217, SHMT1, LDB3, HACD3, H3C13,
IVNS1ABP, CPD, IGBP1C, AEBP2, FRZB, H4C9, NFIC, IER3, GALNT7, LANCL2, IGBP1, POPDC1, CCNQ, KIF22, COPRS, ARMH4, SELENOS, DNAJC3, SMYD1, TMEM183A, DDX39A, TTLL1, CCPG1, SERPINB1, PCNX1,
ADAMTSL5, GNG2, MTFR1, HACD1, CHRNB1, DMPK, HNRNPA1L2, PIGQ, OPN1MW3, PRRC1, RBFOX2, ERGIC1, LTBP1, DUSP26, TMEM71, PSMD4, ST6GALNAC4, DUSP1, PTOV1, ALDH1A1, AMY1A, H3-5, NIBAN1, POMP, CACFD1,
BGN, H4C6, VEGFD, SLCO5A1, NFATC2, NSA2, ARHGEF12, NAV2, ITGB1, MAP3K7, HS6ST2, LYRM2, CFAP36, ACSS1, PGS1, IRGM, CHODL, MNAT1, NIP7, H4C14, CFLAR, RAMP1, MUSTN1, CA14, H4C2,
MINDY1, NRBF2, GRB2, CEP89, PCMT1, MYH1, PPARGC1B, SMTNL1, PDE6D, SEC31A, EDEM1, MAGIX, MYL4, IGHM, SSPN, CENPV, SIKE1, ATG101, FAHD1, EIF4E, JUN, GADD45B, CADM1, FOS, SLC47A2,
ANXA4, NAB2, TSPAN13, GGA2, CETN3, TMEM158, CAMK2D, CDC42, H4C1, IRX3, INPP4A, STMP1, HSPB8, TCEAL8, MEG8, TIRAP, LIN9, PTPN2, ARPP19, MTDH, MMP2, TLE1, OPN1LW, ATP1B2, CPSF1,
MED9, SPCS2, AP3B1, CAMK2B, TMEM62, DUSP7, TRAF3, LRP4, NMT2, UCHL1, PRKCQ, SACS, CRIP3, MINPP1, UBE4A, PTHLH, LGALS3, INTS6, DCUN1D5, TNFRSF21, HSPA1L, SCUBE2, YIPF7, MLLT11, PLP2,
PPP1R14B, RAB40AL, ODF2, GPC4, PANX1, ART5, AOPEP, OPN1MW, PLCB4, CACNG1, PPM1B, RRAS, NIN, NT5C, RHPN2P1, IL15, GOLGA3, GOLGA4, ITGAV, ASH2L, HAUS2, SAT1, PREPL, MID1IP1, KCNC1,
SEPTIN11, APP, INO80, EMC10, FAM3C, NEU2, SPSB1, ASPH, OGA, DIAPH1, TLE4, CCL27, KCNQ5, PRKCI, XBP1, H4C15, CALU, LMNA, GRAMD2B, UBFD1, TRIM47, ST8SIA5, QSOX1, RND3, MKLN1,
HNRNPDL, H3C15, VMA21, ZDHHC4, DLGAP4, NXN, YAP1, SMC5, H2AC20, UCP2, GCA, RAB40B, MEG3, EEF2K, B3GNT2, CCN2, SCHIP1, COG6, COASY, SPTSSA, ZYG11B, LNX2, HSPB7, HR, GLG1,
CYB5R3, MYH3, DAPK2, ARL6IP5, ATP8A2, ANKRD33B, H4C8, PDE8A, RRAD, MRPS5, WDR13, CHRNA1, H4C16, H2AC19, THBS4, ARHGAP24, NES, H3-3A, LEPROTL1, MKNK2, DGKZ, TMEM128, KLF5, MYO5A, CTSC,
TLR4, NCAM1, WSB2, TLN1, PTX3, ANK3, SYNC, CDIPT, ARPP21, KLHDC3, MRPS12, RNF114, AHNAK, F2R, POPDC3, MAP2K3, BEX2, PRKCZ, SLC38A3, PSMD5, CAMK1D, LZTFL1, OSTC, BLMH, STX4,
NOCT, FKBP11, H2AC18, SDC2, SRPK3, OPN1MW2, COL7A1, FBP2, NOP16, LMOD2, H4C4, CHURC1-FNTB, LRRN1, POLB, HNRNPA1L3, TAFA5, PTPMT1, CCN3, EID1, STRN4, TOMM20, AIG1, KCNA7, GIMAP6, DDIT3,
TDRP, FOXO3, HFE, CLTA, H4C12, ITGB6, CD276, ERBB3, ENY2, ANKRD10, CDKN1A, REEP5, DNAJA4, TMBIM1, SYNE1, PRPF40A, MVP, TGFB3, ICE1, PKIG, RRP12, SLN, IFFO1, IQCJ-SCHIP1, CMBL,
RAN, TJAP1, H4C13, GYS1, RPS6KA3, AMY1C, PDXDC2P, H4C3, ASRGL1, CAPZB, SESN1, SEC63, PLEKHA1, HSPA2, FBL, DIS3, METRN, LANCL1, SOCS5, WFDC1, PDGFB, CALM3, HBP1, LMCD1, PHLDA3
